# BRD-K43620258_3,5-dichloro-2-hydroxy-N-(2-methoxy-5-phenylphenyl)benzenesulfonamide_HT29_24.0_h_80.0_um

Organism: Homo sapiens
Source: Harmonizome dataset LINCS L1000 CMAP Signatures of Differentially Expressed Genes for Small Molecules
Set type: small molecule perturbation
Association: gene-small molecule associations by differential expression of gene following small molecule perturbation
Measurement: gene expression by L1000 assay

Increased expression (222):
1060P11.3, AARS1, ABCA12, ABCB6, ACKR3, ACVR1, ADM, AKR1B10, AKR1C1, AKR1C2, ALDH3A1, ANXA1, AREG, ARF4, ARFGAP3, ARHGEF2, ARMCX1, ARMCX3, ASNS, ASPH, ATF3, ATF4, ATF6, ATP2B1, ATXN1,
AVPI1, AZGP1, BLVRB, CALU, CARS1, CCPG1, CD163, CD36, CD55, CD74, CDKN1A, CEBPA, CEBPG, CES1, CHMP2B, CKAP4, CLIC5, COL15A1, COPA, CPE, CPM, CREB3L2, CSGALNACT2, CSTA, CTH,
CTSL, CXCL5, CYP1B1, DDIT3, DDIT4, DDX10, DNAJB2, DNAJB9, DNAJC3, DST, DUSP1, DUSP5, EIF2AK3, EIF4EBP1, ELOVL5, ENTPD1, EPAS1, EREG, EVI2A, FABP4, FHL2, FICD, FKBP11, FKBP14, FOSL2,
GAB2, GABARAPL1, GARS1, GCLC, GFPT1, GLRX, GOLGB1, GOT1, GPC1, GPNMB, GRB10, GSDME, GTPBP2, H1-2, H2AC6, HBB, HBEGF, HDLBP, HERPUD1, HK2, HMGCS1, HMOX1, HSPA13, HSPA5, HSPA6,
HSPA9, HYOU1, IFI27, IFRD1, IL1A, IL1R1, INHBB, INSIG1, IRF9, ISG20, ITGA5, JAG1, KCNK1, KCNK3, KIAA0513, KLF4, KRT14, KRT17, KRT6A, KYNU, LAMA3, LAMB3, LAMC2, LARP6, LCN2,
LDLR, LHFPL2, MAGED2, MAN2A1, MAP1B, MAP1LC3B, MAPK6, MARS1, MED8, MFAP5, MICALL1, MIR22HG, MSMO1, NAMPT, NCF2, NDEL1, NFE2L1, NFIL3, NIBAN1, NPC1, NTRK2, NUCB2, NUPR1, P2RX4, P4HA2,
PCK2, PEG3, PHLDA1, PJA2, PLD3, PLIN2, PLPP3, POLD4, PRSS8, PSAP, PSAT1, PTP4A1, PTS, PYGB, RAP1GAP, RCBTB2, RDX, RGCC, RHOQ, RIOK3, RRAGD, RRBP1, SARS1, SAT1, SCGB1D2,
SCGB2A1, SCGB2A2, SDC2, SEC23B, SEC24A, SEC24D, SEC31A, SEC62, SEL1L, SERPINB2, SFN, SGK1, SH3GLB1, SLC2A10, SLC31A1, SLC31A2, SLC3A2, SLC7A11, SLC7A5, SLPI, SMAD3, SMOX, SNAI2, SOBP, SPARCL1,
SQSTM1, STX1A, TARS1, TGFBI, THBD, THBS2, TMEM45A, TNS1, TPBG, TRIB1, TRIB3, TSC22D3, TUBB2A, TXNRD1, UGDH, UPP1, VEGFA, WARS1, WDR45, WIPI1, XBP1, ZSWIM8

Decreased expression (237):
ABCD3, ACOT7, ACYP1, ADD3, ADH5, ANP32A, ARL6IP5, ASF1B, ATAD2, ATF5, AURKA, AURKB, B3GNT1, BACE2, BDH1, BDH2, BEX3, BIRC5, BLM, BST2, C7, CACYBP, CAST, CCNA2, CCNE2,
CCNF, CCNG1, CD320, CDC20, CDC25A, CDC45, CDC7, CDCA4, CDH2, CDK1, CDKN2A, CDKN2C, CDKN3, CDT1, CENPA, CENPF, CENPM, CENPU, CEP55, CHEK2, CKAP2, CKS2, COCH, CYB5A, CYBA,
DCK, DDAH1, DDC, DEK, DHFR, DLGAP5, DPYD, DSCC1, DTL, DTYMK, DUT, ECHS1, EFEMP1, ELAVL1, EMP2, ENC1, ENO1, ENPP2, EZH2, F2R, FABP1, FABP5, FAM111A, FANCI, FEN1,
FERMT1, FGFR3, FGFR4, GATA2, GINS1, GINS2, GLB1L2, GTSE1, H2AX, H4C3, HADH, HELLS, HES1, HMGB1, HMGB2, HMGB3, HMGCS2, HMGN3, HMMR, HPRT1, HSD17B11, HSPB1, ICAM3, ICMT, ID1,
ID2, IFITM1, IFITM2, IMPA2, JADE2, JPT1, KIF14, KIF15, KIF18B, KIF20A, LEPR, LGR5, LMNB1, LMNB2, LOXL1, LSM6, MAD2L1, MARCKSL1, MCAM, MCM10, MCM2, MCM3, MCM4, MCM5, MCM6,
MCM7, MECOM, MELK, MKI67, MRPL16, MSH2, MSH6, MTHFD1, MYB, MYBL2, MYCBP, NASP, NCAPD3, NCAPG2, NCAPH, NFIB, NIPSNAP1, NME4, NMU, NR2F1, NUCKS1, NUDT1, NUP210, NUSAP1, OIP5,
PAFAH1B3, PARP1, PBK, PCLAF, PCNA, PDSS1, PEBP1, PLK1, POLA2, POLE2, POLR2L, POLR3K, PPA2, PPIH, PRC1, PRIM1, PRKAR2B, PRKD3, PRMT1, PTGDS, PTTG1, PXMP2, RAD51, RANBP1, RARRES2,
RBBP4, RELN, RFC2, RFC3, RPA3, RPIA, RPL22, RRM1, RRM2, RUVBL1, SALL2, SEPTIN11, SEPTIN8, SHMT1, SKP2, SLC25A10, SLC27A5, SLC37A4, SLC4A4, SMAD6, SMARCD2, SMARCE1, SMC2, SMC4, SNRNP25,
SNRPD1, SNRPF, SORD, SOX4, SPC25, SPDL1, SPR, SPRY2, SRSF1, STMN1, STRA13, SUCLG2, SUMO3, SUV39H1, TACC3, TAF15, TBC1D4, TCF3, TMEM109, TMEM97, TMPO, TMSB15A, TOP2A, TPGS2, TPX2,
TRIP13, TSEN2, TSPAN4, TSPAN6, TSPAN8, TTK, TUBB, TYMS, UNG, VRK1, WEE1, ZWINT
